RP11-221N13.3-ASO_G0256268_AD_06-DEGs
Homo sapiens, Enrichr library FANTOM6 lncRNA KD DEGs

Set type: genes differentially expressed after knockdown, knockout, mutation or overexpression of the named gene
Resource: https://fantom.gsc.riken.jp/6/

Up-regulated or higher (13):
- CCN3 (cellular communication network factor 3)
- EFNB3 (ephrin B3)
- FAM99B (family with sequence similarity 99 member B)
- HR (HR lysine demethylase and nuclear receptor corepressor)
- ISLR (immunoglobulin superfamily containing leucine rich repeat)
- NACAD (NAC alpha domain containing)
- PTPRH (protein tyrosine phosphatase receptor type H)
- RPL17P26 (ribosomal protein L17 pseudogene 26)
- RPS2P55 (ribosomal protein S2 pseudogene 55)
- SNORA64 (small nucleolar RNA, H/ACA box 64)
- SNORD36B (small nucleolar RNA, C/D box 36B)
- STRA6 (signaling receptor and transporter of retinol STRA6)
- TMEM150A (transmembrane protein 150A)

Down-regulated or lower (49):
- ADK (adenosine kinase)
- AHCTF1 (AT-hook containing transcription factor 1)
- ANKRD27 (ankyrin repeat domain 27)
- C19orf48P (chromosome 19 open reading frame 48, pseudogene)
- CAD (carbamoyl-phosphate synthetase 2, aspartate transcarbamylase, and dihydroorotase)
- CDC25A (cell division cycle 25A)
- CHST3 (carbohydrate sulfotransferase 3)
- CSF1 (colony stimulating factor 1)
- CXCL14 (C-X-C motif chemokine ligand 14)
- DCBLD1 (discoidin, CUB and LCCL domain containing 1)
- DENND1B (DENN domain containing 1B)
- DEPDC1 (DEP domain containing 1)
- DIAPH3 (diaphanous related formin 3)
- DLGAP5 (DLG associated protein 5)
- EVI5 (ecotropic viral integration site 5)
- GOLM2 (golgi membrane protein 2)
- HMGB2 (high mobility group box 2)
- KLC2 (kinesin light chain 2)
- KLHDC4 (kelch domain containing 4)
- LAPTM4B (lysosomal protein transmembrane 4 beta)
- LPCAT2 (lysophosphatidylcholine acyltransferase 2)
- MAP4K4 (mitogen-activated protein kinase kinase kinase kinase 4)
- MBNL1 (muscleblind like splicing regulator 1)
- MICAL3 (microtubule associated monooxygenase, calponin and LIM domain containing 3)
- MIPOL1 (mirror-image polydactyly 1)
- MMP3 (matrix metallopeptidase 3)
- MSRB3 (methionine sulfoxide reductase B3)
- NAV2 (neuron navigator 2)
- NDUFA10 (NADH:ubiquinone oxidoreductase subunit A10)
- NPAS2 (neuronal PAS domain protein 2)
- PARP4 (poly(ADP-ribose) polymerase family member 4)
- PDGFD (platelet derived growth factor D)
- PHC3 (polyhomeotic homolog 3)
- PHLDA2 (pleckstrin homology like domain family A member 2)
- PIGK (phosphatidylinositol glycan anchor biosynthesis class K)
- PKN2 (protein kinase N2)
- PLCL2 (phospholipase C like 2)
- PRDM5 (PR/SET domain 5)
- RNF152 (ring finger protein 152)
- SAPCD2 (suppressor APC domain containing 2)
- SLC60A2 (solute carrier family 60 member 2)
- SLCO4A1 (solute carrier organic anion transporter family member 4A1)
- SP140L (SP140 like nuclear body protein)
- SPSB1 (splA/ryanodine receptor domain and SOCS box containing 1)
- SRPX (sushi repeat containing protein X-linked)
- STRN3 (striatin 3)
- TANGO6 (transport and golgi organization 6 homolog)
- TMEM158 (transmembrane protein 158)
- ZCCHC4 (zinc finger CCHC-type containing 4)
